# Rofecoxib-3 mg/kg in Corn Oil-Rat-Liver-5d

Organism: Rattus norvegicus
Source: Enrichr library DrugMatrix
Set type: genes differentially expressed in rat or human cells and tissues after a compound
Resource: https://ntp.niehs.nih.gov/drugmatrix/

Up-regulated or higher (285):
Alb, Erlin1, Atp6v1c1, Bzw1, Slc7a9, Eif4a1, Copb2, Rpl23, Stap2, C5h1orf50, Tmed7, Atp5pb, Eif2s1, Mtx2, Col18a1, Btf3, Nupr1, Pgrmc1, Mcee, Pmpca, Sod1, Acad8, Xylb, Pemt, Amacr,
Nme2, Hspa8, Jade1, Cd302, Sft2d1, Yipf1, Manba, Mbl1, SULT1C1, Ndufa5, Micos10, Otc, Ilk, Tram1, Ndufb5, Gadd45gip1, Selenof, Yipf5, Apoa1, Rpsa, Sar1b, Cela1, Sparc, Slc2a2, Cfi,
Ndufs2, Nsun4, Adi1, Naxd, Sec22b, Bcas2, Mrps11, Pfkfb1, Retsat, Tm9sf2, Isca2, Fndc3a, Ubl4a, Wdr12, RGD1565889, Proc, Hsd17b6, Dcxr, Itih3, Rnf139, Ethe1, Hsd3b7, Fam162a, Cmc1, Ung,
Mpc1, Mrpl16, Clu, CES5, Taldo1, Nrep, Apcs, Acads, Slc25a10, Grhpr, Gsta2, Cops9, Rnls, Lamp1, Gnpnat1, Pfdn5, Fahd2a, Apoa2, Hacl1, Myot, Ugp2, Lsr, Mtarc1, Pnp, Shmt2,
Mat1a, Mgat4b, LOC100912041, Hddc2, Prkd3, Rbp1, Lipc, Tmbim6, Map2k5, Gstm1, Gsta3, Cyp3a18, Trir, Slc10a1, Acadm, Cdk7, Fkbp11, Zfand6, Lcat, Cdo1, Mst1, Rps20, Plg, Gemin6, Gdi2, Scp2,
Dio1, Fetub, Ltap1, Naxe, Hp, Pnrc2, Sult1e1, Apoc1, Agl, Klkb1, Cp, Ndufa10l1, Mrps25, Atp5mc3, Npm1, Fabp7, Lamtor2, Fmo1, Gmppa, Hoga1, Herpud1, Tmt1a, Pitpnb, Rpl39, Rbis,
Edrf1, Ndufb11, Zfp36l1, Gcgr, Ssr2, Gabarap, Cebpa, Ldhal1, Mrpl53, Pdia3, Agxt2, Tbca, Washc3, Slc40a1, Arl1, Rnaset2, Sec11a, Fahd1, Mrpl43, Luc7l2, Hexa, Swi5, Gc, Ivd, Sdf2l1,
Fkbp1a, Cyp2c11, Havcr1, Txnip, F10, Ppp2r5e, Ppp1ca, Gamt, Mpst, Sec23b, Lrp11, C5h1orf210, Rps10, Cdc50a, HSD3B, Cpq, Abhd14b, Tspan12, Anapc11, Pold4, Enpep, Ugt2b15, Cmpk1, Yrdc, Smim14,
Arf5, Tmem176a, C5l1, LOC685548, Spcs3, Lyve1, Fam98a, Acadvl, Pbld1, Timm23, Comt, Tcaf2, Sult1b1, Cope, Crym, Cpt1a, Psmb9, Acsl4, Hsd17b2, Dram2, Id3, Hadh, Rarres2, Txn1, Ahr,
Pnpt1, Psmd6, Slc35b3, Bri3, Mrpl28, Mtarc2, Emc3, Mrps24, Srm, Stard10, Psmb3, Myd88, Retreg1, Rbm25l1, Cox7a2l, LOC679725, Gne, Eef1b2, Aifm1, Rps19, Npc2, Tmem50a, Kansl1l, Fcf1, Inmt,
Polr2i, Cyp2a2, Grpel1, Fmc1, C4bpa, Psmb7, Ndufv2, Bola1, Cstb, Ssna1, Rdh16, Nedd8, Mrpl32, Psma4, Enpp2, Serpina3n, Vps29, Ndufb8, C13h1orf115, Vtn, Sdc2, RGD1563521, Tmem223, Thnsl2, Akr7a3,
Selenoi, Amfr, Tarbp2, Cyp2c6, Tmem205, Use1, Fn1, Uxt, Cldn3

Down-regulated or lower (315):
Abcb11, Abi1, Acaa2, Acadl, Acly, Acox1, Acsl1, Acsl3, Acss2, Acta2, Adh1c, Adipor2, Adora3, Adss2, Agpat2, Ahcy, Akap4, Akr1a1, Akr1c14, Akr1d1, Alad, Aldh3a2, Anpep, Apoa5, Apoe,
Asgr2, Asic3, Tat, Atf3, Atp1b1, Atp2b1, Atp5f1a, Atp5f1c, Atp5mc1, Atp5mc2, Avpr1a, Azgp1, Baat, Banf1, Bckdhb, Bkgd, Bmal1, Bsg, Btg2, C17h6orf62-ps1, C1qbp, C3, C4bpb, C9, C9h2orf69,
Ca3, Canx, Capn15, Carhsp1, Cavin3, Cbs, Cd36, Cd63, Cd74, Cdh1, Cdkn1a, Chpt1, Chst10, Cideb, Clta, Cltc, Cmtr1, Coa5, Cops2, Copz1, Cox5a, Cpb2, Crat, Creg1, Crot,
Csad, Cth, Cxcl1, Cxcl12, Cxxc5, Cyp1a2, Cyp2c22, Cyp2e1, Cyp2f4, Cyp3a23-3a1, Cyp51, Cyp7a1, Dapk1, Ddx50, Ddx6, Decr1, Dgat2, Diaph1, Dpp4, Dpyd, Dpys, Dusp2, Ebp, Ece1, Egfr,
Ehhadh, Eif4g2, Eif5, Enc1, Faap24, Fads1, Fam120a, Fasn, Fdft1, Fgb, Fmo5, Foxa3, Ftcd, Fth1, Fyttd1, G6pc1, Galnt2, Gbe1, Gck, Gckr, Gclc, Gda, Gfm1, Ghdc, Gjb1,
Gk, Glod5, Glul, Gnb1, Gnmt, Gstt3, Hadhb, Hao2, Hectd1, Hibadh, Hmga2, Hmgcr, Hmgcs1, Hrg, Hspa5, Hspe1, Ibsp, Icam1, Id2, Idi1, Inhbe, Insig2, Irf2bpl, Itih4, Katnbl1,
Kcna2, Kdelr2, Kmt2b, Ldha, Litaf, Lman1, LOC100125365, LOC120102456, LOC302085, LOC366772, Lrp6, Lypla1, Lypla2, Mag, Maob, Mdh2, Me1, Med1, Mfsd2a, Mgat3, Mgst1, Mif, Mlycd, Mmp2, Mpnd,
Mrpl18, Mrps35, Mrps5, Msmo1, Mvd, Mvk, Mxd4, Myh9, Napa, Ndufa3, Nedd4, Ninj1, Nlgn2, Notch2, Nploc4, Nptxr, Nsdhl, Osgin1, Pabir1, Pah, Papss1, Papss2, Pcca, Pck1, Pecr,
Peli1, Perp, Pgam1, Pgap6, Pgk1, Pgrmc2, Phb2, Pigr, Pklr, Plpp3, Pmvk, Pnrc1, Pon1, Popdc2, Ppp1r3c, Prdx1, Prg2, Prlr, Prodh2, Prph, Psma2, Psma5, Psmb4, Psmc1, Psmd2,
Psme1, Pts, Pxmp2, Pyroxd2, Rab6a, Rack1, Rad23b, Rai14, Ran, Rbbp7, RGD1309362, RGD1561181, RGD1565157, Rida, Rnase4, Rpl10a, Rpl32, Rpl6, Rps15, Rps17, Rps3a, Rps6, Rps8, Rrp7a, S100a9,
Samm50, Sars1, Sc5d, Scn4a, Sdhd, Secisbp2l, Selenop, Sephs2, Septin9, Serp1, Serpina10, Serpina3c, Serpina3m, Serpind1, Serping1, Serpini2, Sert1, Slc19a2, Slc25a20, Slc25a25, Slc38a2, Slc38a4, Slco2b1, Slpi, Smad5,
Smpd1, Snw1, Spp2, Sptbn1, Srd5a1, Srsf11, Stk10, Stt3b, Suclg1, Sult2a1, Sumo3, Syvn1, Tacr1, Tfrc, Tgm2, Tln2, Tmem14c, Tmem150a, Tmem97, Tmub1, Tnf, Tnfsf12, Tsen34, Tsku, Tuba1b,
Tubb4b, UGT1A6, Upb1, Uso1, Vdac2, Vdac3, Vegfa, Vps51, Wbp1l, Wdr83os, Wfdc2, Xpo7, Zc3h15-ps3, Zfhx4, Znrf1
